Gene list: CRCGN013_HEPG2_24H:I20
Species: Homo sapiens
Database: Harmonizome dataset Carcinogenome Chemical Perturbation Carcinogenicity Signatures
Description: 1h-1,2,3-benzotriazole 10.49 um perturbation at 24 h in HEPG2 (Carcinogenome)
Set type: small molecule perturbation
Association: gene-small molecule perturbation associations by differential expression of gene following small molecule perturbation
Measurement: gene expression by L1000 assay

Increased expression (23):
- BACE2 (beta-secretase 2)
- LAGE3 (L antigen family member 3)
- E2F2 (E2F transcription factor 2)
- PPARG (peroxisome proliferator activated receptor gamma)
- CHN1 (chimerin 1)
- SNAP25 (synaptosome associated protein 25)
- LOC122526780 (uncharacterized LOC122526780)
- ABHD6 (abhydrolase domain containing 6, acylglycerol lipase)
- ZFP36 (ZFP36 zinc finger CCCH-type)
- MLLT11 (MLLT11 transcription factor 7 cofactor)
- TBP (TATA-box binding protein)
- BAX (BCL2 associated X, apoptosis regulator)
- GNAI1 (G protein subunit alpha i1)
- TGFBR2 (transforming growth factor beta receptor 2)
- ABCC5 (ATP binding cassette subfamily C member 5)
- NOSIP (nitric oxide synthase interacting protein)
- CLPX (caseinolytic mitochondrial matrix peptidase chaperone subunit X)
- MYLK (myosin light chain kinase)
- PLSCR3 (phospholipid scramblase 3)
- TCFL5 (transcription factor like 5)
- CBR3 (carbonyl reductase 3)
- BAMBI (BMP and activin membrane bound inhibitor)
- COPS7A (COP9 signalosome subunit 7A)

Decreased expression (13):
LDHD, BLCAP, OXA1L, INPP1, CCNB2, PCCB, CCNB1, PPP2R5E, RPS4Y1, CNDP2, ITGB1BP1, PSME1, RBM15B
